# AB-55-HO71_0.01uM

Organism: Homo sapiens
Source: Harmonizome dataset NIBR DRUG-seq U2OS MoA Box Gene Expression Profiles
Set type: drug perturbation
Association: gene-drug perturbation associations by differential expression of gene following drug perturbation
Measurement: gene expression by RNA-seq

Dose=0.01uM, Pirfenidone, TGFb pathway inhibitor;antifibrotic;TNF alpha synthesis inhibitor targeting TNF (Novartis, 40632)

Increased expression (9):
RPS14, FAU, RPS29, MRPL52, C19orf33, RPS16, ATP5MC3, RPL38, RPS21

Decreased expression (1):
PPP1CA

Link: https://pubchem.ncbi.nlm.nih.gov/compound/40632
